Genes Common In Microglia And Oligodendrocytes PMID24316888
Mus musculus, Enrichr library HDSigDB Mouse 2021

Study: PMID:24316888
Set type: gene signatures collected for Huntington's disease research
Resource: https://www.hdinhd.org/

Genes (17):
Bin1, C1qa, C1qb, C1qc, Chn2, Ctss, Epn2, Frmd4b, Gab1, Pak1, Pdgfa, Rap1gds1, Scarb2, Slc12a2, Spsb1, Timp2, Tmcc3
